Organism: Homo sapiens
Source: Enrichr library LINCS L1000 Chem Pert
Set type: genes differentially expressed after treatment with a drug or compound
Resource: https://clue.io/

Up-regulated or higher (43):
- ABCB6 (ATP binding cassette subfamily B member 6 (LAN blood group))
- ABHD4 (abhydrolase domain containing 4, N-acyl phospholipase B)
- ADH5 (alcohol dehydrogenase 5 (class III), chi polypeptide)
- AGRN (agrin)
- AKAP6 (A-kinase anchoring protein 6)
- AKIRIN2-AS1
- AKR1A1 (aldo-keto reductase family 1 member A1)
- AKT3 (AKT serine/threonine kinase 3)
- ANKRD12 (ankyrin repeat domain 12)
- APEH (acylaminoacyl-peptide hydrolase)
- ARID1A (AT-rich interaction domain 1A)
- ATP11B (ATPase phospholipid transporting 11B (putative))
- ATP2A3 (ATPase sarcoplasmic/endoplasmic reticulum Ca2+ transporting 3)
- ATXN7L1 (ataxin 7 like 1)
- BCAP29 (B cell receptor associated protein 29)
- BLOC1S1 (biogenesis of lysosomal organelles complex 1 subunit 1)
- CACYBP (calcyclin binding protein)
- CAPN10 (calpain 10)
- CAPN6 (calpain 6)
- CAPNS1 (calpain small subunit 1)
- CAPRIN1 (cell cycle associated protein 1)
- CASKIN2 (CASK interacting protein 2)
- CAV2 (caveolin 2)
- CCL25 (C-C motif chemokine ligand 25)
- CD81 (CD81 molecule)
- CDHR1 (cadherin related family member 1)
- CDKL3 (cyclin dependent kinase like 3)
- CLIP1 (CAP-Gly domain containing linker protein 1)
- CLN3 (CLN3 lysosomal/endosomal transmembrane protein, battenin)
- CORO2B (coronin 2B)
- CRTAP (cartilage associated protein)
- DHX9 (DExH-box helicase 9)
- EP300 (EP300 lysine acetyltransferase)
- ERLIN1 (ER lipid raft associated 1)
- GJD2 (gap junction protein delta 2)
- HACD3 (3-hydroxyacyl-CoA dehydratase 3)
- HESX1 (HESX homeobox 1)
- IFT81 (intraflagellar transport 81)
- KLK3 (kallikrein related peptidase 3)
- PLS1 (plastin 1)
- PTK2B (protein tyrosine kinase 2 beta)
- SHB (SH2 domain containing adaptor protein B)
- TMEM258 (transmembrane protein 258)

Down-regulated or lower (39):
- TRAM2 (translocation associated membrane protein 2)
- DYNLT3 (dynein light chain Tctex-type 3)
- IL15 (interleukin 15)
- ATP2A3 (ATPase sarcoplasmic/endoplasmic reticulum Ca2+ transporting 3)
- OGT (O-linked N-acetylglucosamine (GlcNAc) transferase)
- HTR3A (5-hydroxytryptamine receptor 3A)
- COL6A1 (collagen type VI alpha 1 chain)
- CD163 (CD163 molecule)
- YRDC (yrdC N6-threonylcarbamoyltransferase domain containing)
- CDK18 (cyclin dependent kinase 18)
- HTR2C (5-hydroxytryptamine receptor 2C)
- KIF18B (kinesin family member 18B)
- ATP2B2 (ATPase plasma membrane Ca2+ transporting 2)
- SMYD3 (SET and MYND domain containing 3)
- AK2 (adenylate kinase 2)
- KLHL21 (kelch like family member 21)
- LHCGR (luteinizing hormone/choriogonadotropin receptor)
- CALML5 (calmodulin like 5)
- TIMM9 (translocase of inner mitochondrial membrane 9)
- LDAH (lipid droplet associated hydrolase)
- CD8B (CD8 subunit beta)
- TALDO1 (transaldolase 1)
- TANC2 (tetratricopeptide repeat, ankyrin repeat and coiled-coil containing 2)
- HLA-DMA (major histocompatibility complex, class II, DM alpha)
- DIPK2B (divergent protein kinase domain 2B)
- ALDH9A1 (aldehyde dehydrogenase 9 family member A1)
- LINC01565 (long independently transcribed non-coding RNA 1565)
- BDH2 (3-hydroxybutyrate dehydrogenase 2)
- KLHL20 (kelch like family member 20)
- CTNNA1 (catenin alpha 1)
- CXCL2 (C-X-C motif chemokine ligand 2)
- CYLD (CYLD lysine 63 deubiquitinase)
- H2BC8 (H2B clustered histone 8)
- CLEC1B (C-type lectin domain family 1 member B)
- KCNJ12 (potassium inwardly rectifying channel subfamily J member 12)
- ALDOA (aldolase, fructose-bisphosphate A)
- PREPL (prolyl endopeptidase like)
- ZNF862 (zinc finger protein 862)
- WASHC3 (WASH complex subunit 3)

Gene set: CPC004 A375 6H-sirolimus-10.0
